Organism: Homo sapiens
Source: Enrichr library LINCS L1000 Chem Pert
Set type: genes differentially expressed after treatment with a drug or compound
Resource: https://clue.io/

Up-regulated or higher (112):
- CCL20 (C-C motif chemokine ligand 20)
- SLC25A4 (solute carrier family 25 member 4)
- ZMAT3 (zinc finger matrin-type 3)
- IFI6 (interferon alpha inducible protein 6)
- TSPAN7 (tetraspanin 7)
- HMGCR (3-hydroxy-3-methylglutaryl-CoA reductase)
- H2BC21 (H2B clustered histone 21)
- TUFT1 (tuftelin 1)
- NEU1 (neuraminidase 1)
- ATP6V1A (ATPase H+ transporting V1 subunit A)
- ODC1 (ornithine decarboxylase 1)
- SQLE (squalene epoxidase)
- SAT1 (spermidine/spermine N1-acetyltransferase 1)
- TPP1 (tripeptidyl peptidase 1)
- KDM3A (lysine demethylase 3A)
- MAPRE2 (microtubule associated protein RP/EB family member 2)
- FAM8A1 (family with sequence similarity 8 member A1)
- H2BC4 (H2B clustered histone 4)
- LSS (lanosterol synthase)
- BLNK (B cell linker)
- CLU (clusterin)
- KDM5D (lysine demethylase 5D)
- CADM1 (cell adhesion molecule 1)
- TMEM70 (transmembrane protein 70)
- CDKN1A (cyclin dependent kinase inhibitor 1A)
- TUBB2A (tubulin beta 2A class IIa)
- NXF1 (nuclear RNA export factor 1)
- QPCT (glutaminyl-peptide cyclotransferase)
- H4C8 (H4 clustered histone 8)
- IGL (immunoglobulin lambda locus)
- CIRBP (cold inducible RNA binding protein)
- SCGB2A1 (secretoglobin family 2A member 1)
- WIF1 (Wnt inhibitory factor 1)
- STK38L (serine/threonine kinase 38 like)
- BRD2 (bromodomain containing 2)
- TERF2IP (TERF2 interacting protein)
- MAP1LC3B (microtubule associated protein 1 light chain 3 beta)
- AGT (angiotensinogen)
- PRAF2 (PRA1 domain family member 2)
- EPHX1 (epoxide hydrolase 1)
- ENPP2 (ectonucleotide pyrophosphatase/phosphodiesterase 2)
- RPS4Y1 (ribosomal protein S4 Y-linked 1)
- PELI1 (pellino E3 ubiquitin protein ligase 1)
- FGG (fibrinogen gamma chain)
- ASMTL (acetylserotonin O-methyltransferase like)
- CACNA2D2 (calcium voltage-gated channel auxiliary subunit alpha2delta 2)
- MAGED1 (MAGE family member D1)
- CD9 (CD9 molecule)
- C4BPA (complement component 4 binding protein alpha)
- FDFT1 (farnesyl-diphosphate farnesyltransferase 1)
- PDZD2 (PDZ domain containing 2)
- SLC6A8 (solute carrier family 6 member 8)
- PDPK1 (3-phosphoinositide dependent protein kinase 1)
- SEPHS2 (selenophosphate synthetase 2)
- TM7SF2 (transmembrane 7 superfamily member 2)
- GSTA4 (glutathione S-transferase alpha 4)
- SELENOP (selenoprotein P)
- SRPRA (SRP receptor subunit alpha)
- IL13RA2 (interleukin 13 receptor subunit alpha 2)
- ATP6V1B2 (ATPase H+ transporting V1 subunit B2)
- DLK1 (delta like non-canonical Notch ligand 1)
- NAMPT (nicotinamide phosphoribosyltransferase)
- FGFR3 (fibroblast growth factor receptor 3)
- CYB5R1 (cytochrome b5 reductase 1)
- RAB9A (RAB9A, member RAS oncogene family)
- GPM6B (glycoprotein M6B)
- CEBPA (CCAAT enhancer binding protein alpha)
- CHI3L1 (chitinase 3 like 1)
- RGS13 (regulator of G protein signaling 13)
- BCL6 (BCL6 transcription repressor)
- IRAG2 (inositol 1,4,5-triphosphate receptor associated 2)
- CD74 (CD74 molecule)
- RNF103 (ring finger protein 103)
- SNN (stannin)
- CTSB (cathepsin B)
- HILPDA (hypoxia inducible lipid droplet associated)
- HMGCS1 (3-hydroxy-3-methylglutaryl-CoA synthase 1)
- LAMP2 (lysosome associated membrane protein 2)
- JUND (JunD proto-oncogene, AP-1 transcription factor subunit)
- CH25H (cholesterol 25-hydroxylase)
- DDX3Y (DEAD-box helicase 3 Y-linked)
- STXBP1 (syntaxin binding protein 1)
- NOTCH1 (notch receptor 1)
- NAPA (NSF attachment protein alpha)
- MOAP1 (modulator of apoptosis 1)
- SC5D (sterol-C5-desaturase)
- NTRK2 (neurotrophic receptor tyrosine kinase 2)
- IDI1 (isopentenyl-diphosphate delta isomerase 1)
- RAB11FIP1 (RAB11 family interacting protein 1)
- HSPA1A (heat shock protein family A (Hsp70) member 1A)
- ALDH2 (aldehyde dehydrogenase 2 family member)
- EIF1AY (eukaryotic translation initiation factor 1A Y-linked)
- CSRP2 (cysteine and glycine rich protein 2)
- KIF2C (kinesin family member 2C)
- TOB1 (transducer of ERBB2, 1)
- H3C10 (H3 clustered histone 10)
- LRRN3 (leucine rich repeat neuronal 3)
- AKAP8L (A-kinase anchoring protein 8 like)
- DNAJB9 (DnaJ heat shock protein family (Hsp40) member B9)
- SPTSSA (serine palmitoyltransferase small subunit A)
- CTH (cystathionine gamma-lyase)
- USP9X (ubiquitin specific peptidase 9 X-linked)
- GTF2B (general transcription factor IIB)
- GPNMB (glycoprotein nmb)
- CALM1 (calmodulin 1)
- ZNF394 (zinc finger protein 394)
- PLD3 (phospholipase D family member 3)
- SKP1 (S-phase kinase associated protein 1)
- DNAJA1 (DnaJ heat shock protein family (Hsp40) member A1)
- GPC3 (glypican 3)
- SERPINI1 (serpin family I member 1)
- CYP51A1 (cytochrome P450 family 51 subfamily A member 1)

Down-regulated or lower (162):
ABCC4, ADGRG6, AHNAK, ALDH1A3, ALOX5, AMIGO2, ANXA1, ANXA10, ANXA3, AREG, ASPH, ATF1, BHLHE41, C2CD2, CAPN2, CCL19, CCN1, CCND1, CD200, CD58, CDH3, CDK4, CEP170, COTL1, CRIM1,
CST6, CTBP2, CYP1B1, CYP24A1, DCTD, DDR1, DUSP4, EGFR, ELF3, EMP3, ENO1, FHL2, FKBP11, FNDC3B, FOSL1, FXYD5, GABRP, GALNT3, GNG11, GNG12, HOXB7, HS3ST1, HSPB1, IER3, IGFBP4,
IGFBP5, IGFBP6, IL27RA, INAVA, IPO5, ITGA3, ITGB4, JADE2, KCNN4, KLK6, KRT17, KRT18, KRT19, KRT4, KRT7, LGALS1, LIMCH1, LOC100505650, LPAR1, LPGAT1, LSM5, LXN, LY6E, MALL, MAPK13,
MCM2, MCM5, MCM6, MDK, MET, MGP, MMP7, MOCOS, MRPL19, MRPL3, MRPL9, MUC1, MYOF, NBL1, NFIB, NIBAN1, NMI, NPDC1, NPM3, NRIP1, NT5E, OLFM4, PBX1, PCLAF, PDS5A,
PERP, PFKP, PIGB, PLAAT3, PLAAT4, PLAC8, PLAT, PLPP2, PLSCR3, PPARG, PPP1R14B, PRKCD, PRNP, PROCR, PSCA, PSMB10, PSMB8, PSMB9, RAB25, RAI14, RARRES1, RCN1, S100A2, S100P, SCRN1,
SEMA3C, SERPINB6, SERPINE2, SFRP1, SLC16A3, SLC16A5, SLC25A24, SLC44A4, SORBS3, SOX4, SRC, STAT6, TACSTD2, TBL1XR1, TCERG1, TCF7L2, TES, TFF1, TFPI, TFPI2, TIMM9, TLCD3A, TLE2, TM4SF1, TPBG,
TPM1, TRIM14, TRIP6, TSKU, TSPAN8, TUSC3, TYMS, UBE2E3, VCAN, VGLL1, VIM, ZIC1

Set: LJP006 BT20 24H-BI-2536-10
